Organism: Homo sapiens
Source: Enrichr library LINCS L1000 Chem Pert
Set type: genes differentially expressed after treatment with a drug or compound
Resource: https://clue.io/

Up-regulated or higher (10):
- AMZ2 (archaelysin family metallopeptidase 2)
- ATN1 (atrophin 1)
- CCND3 (cyclin D3)
- DNAH3 (dynein axonemal heavy chain 3)
- GFPT1 (glutamine--fructose-6-phosphate transaminase 1)
- HTATSF1 (HIV-1 Tat specific factor 1)
- PTK2B (protein tyrosine kinase 2 beta)
- SPACA9 (sperm acrosome associated 9)
- SYNGR3 (synaptogyrin 3)
- TGM1 (transglutaminase 1)

Down-regulated or lower (11):
- CCKAR (cholecystokinin A receptor)
- BTBD8 (BTB domain containing 8)
- ABCA5 (ATP binding cassette subfamily A member 5)
- CLINT1 (clathrin interactor 1)
- ALG8 (ALG8 alpha-1,3-glucosyltransferase)
- HMOX1 (heme oxygenase 1)
- DKK3 (dickkopf Wnt signaling pathway inhibitor 3)
- HUNK (hormonally up-regulated Neu-associated kinase)
- KLK13 (kallikrein related peptidase 13)
- EDEM1 (ER degradation enhancing alpha-mannosidase like protein 1)
- CYCS (cytochrome c, somatic)

Gene set: CPC008 VCAP 6H-ncgc00242337-01-10.0
